GW-842166
Homo sapiens, Enrichr library LINCS L1000 Chem Pert Consensus Sigs

Set type: genes differentially expressed after treatment with a drug or compound
Resource: https://maayanlab.cloud/sigcom-lincs/#/Download

Up-regulated or higher (246):
CAMK2N1 MYBPC1 TPGS2 GGH HSDL2 CNN2 CPA3 CXCL1 DOK5 RSL24D1 APOC1 POLE2 HBB CHIC2 RAC2 MAP2K6 NFATC4 MORC4 NDUFV2 CRABP2 SNAI2 SMARCD2 TXNDC9 MXRA5 S100A8
THY1 PKIA ANOS1 SLCO4A1 DUOX2 GFAP MMP2 ADIRF CA2 EEF1A2 ALDH3A2 SORD AP3S1 CXCL6 PSMA3 TOX RTN2 SPON1 TPM2 PXMP2 S100P TNFAIP6 MYL2 MTRR ABCD3
CCNE2 CNN3 BGN ISOC1 SLC39A8 TMEM45A IFITM3 COPS4 AXL CARMIL1 IFITM2 ATP1A2 STXBP6 FXYD5 GAS1 GATM SLC1A3 EMP2 MDK SLC2A10 ZC3H13 ENOPH1 SSX2IP MSH2 LOX
CLDN10 ALDH5A1 TIPIN MAT2B ARMCX2 STK10 CDK1 VSIG4 ALOX5 MAGEA3 FANCG GOLT1B SCRG1 PRPF4 CRLF3 SERPINB5 GAMT CDH2 DUSP11 SELENBP1 NUAK1 CDC7 F3 PTPRZ1 EFR3A
RBBP8 REG1A GINS2 RBP1 HILPDA UBE2C EIF5A MTHFD1 AP1S2 DEFA5 CHST15 PRRG1 CSTA S100A9 CDH11 SMC1A BCAT1 MOCS2 PLK1 EVI2A OLFML3 ALG5 SPINK4 FABP7 LUM
TCN1 B4GAT1 IL15 FST SYT1 TGIF2 COMMD8 PTPRG CCND2 CHAC1 SPP1 CHMP5 VPS72 KLHL41 PLGRKT ROBO1 MED28 NMU SNX7 MFAP2 CXCL8 IGFBP2 AGT SLC2A5 VRK2
CEACAM6 HPF1 RAD51 CFI KRT13 HPGD SAMSN1 GJA1 FASTKD3 POPDC3 ANXA3 THBS2 ARNT2 LOXL2 OIP5 DDAH1 NSL1 SLN MT1M ACTN2 RARRES2 TK1 PRIM1 WASF1 TPBG
RPA3 ZHX2 ELP4 CD200 RAB31 PAPSS2 NPTX2 RPRD1A SPRR3 TCF12 NRCAM SPC25 CHN1 CPE RIDA CD40 IER3IP1 DNAJC15 LPL NNMT TYMS LPAR1 PCLAF ANXA1 NAT1
DCTPP1 FUT8 MRPL13 DKK1 TNNC1 PLEK2 PUF60 PBX1 RGCC ASS1 LMCD1 NELL2 CXCL3 LMO2 HEY1 PEX2 CEMIP NEBL MDFIC GINS1 EMX2 IFRD2 NUSAP1 TOP2A BBOX1
MB TNNT1 ADORA2B ADH5 ACD CXCL2 FOXG1 PLAC8 ZNF395 GPX2 TGIF1 PPP1R3C SFN PLA2G2A COMMD10 MNAT1 CSRP2 KHDRBS3 ACTR10 MRPL48 SERPINA3

Down-regulated or lower (241):
AACS, ABCC3, ACADVL, ACLY, ACSL1, ACSL3, ACTN4, ADAMTS1, AHNAK, AKAP12, ANAPC5, ANKZF1, AOC3, AP2M1, ATG4B, ATG9A, ATP6V0E2, ATP8A1, AVIL, BAMBI, BMP2, BRD2, BRD4, BTAF1, BTN3A2,
C2CD2, CAPN3, CCDC92, CCL5, CCND1, CCNL2, CD3D, CD46, CD9, CDH1, CDH6, CDK2AP1, CDK5RAP3, CHGB, CHST2, CKB, CLASRP, CLDN4, CLIP1, CLSTN1, CMTR1, CNPPD1, COCH, CPEB1, CPM,
CS, CSGALNACT1, CTSW, CYFIP2, DDX3Y, DDX5, DEGS1, DHDDS, DNAJB2, DRC9, DVL3, EFNB2, EIF1AY, EIF3B, ELF5, ENC1, ENO2, ENTPD4, EPHX1, ERAP2, ESYT1, FAXDC2, FLNA, FOSB, GAB2,
GABARAPL1, GNA11, GNPTAB, GOLGA8H, GPATCH8, GPX3, GRB10, GRB7, GRN, GSDMB, GSTT1, GZMA, HLA-B, HLA-DPA1, HLA-DPB1, HLA-DQA1, HLA-DRA, HLA-DRB1, HMGCS1, HOXA5, HSPB8, IFI44L, IGF2BP3, IL6R, IRF8,
JAG2, JMJD6, JUND, JUP, KDM5D, KIF5B, KLC1, KLF4, KLF6, KLHL21, KLRK1, LEF1, LGALS2, LMNA, LONP2, LPP, LRRFIP1, MAF, MAGED1, MAN1C1, MAP4K4, MAPK8IP3, MAZ, MFAP5, MGLL,
MICAL1, MKRN1, MLEC, MLXIP, MST1, MTA1, MYH11, MYLK, NBPF10, NCALD, NDUFA10, NEFM, NFATC3, NPEPL1, NPIPA1, NPLOC4, NR3C1, NRN1, NRP1, NT5E, NUMA1, OBSL1, OGDHL, OPN3, PAEP,
PARP8, PCDH9, PDPK1, PDZK1IP1, PEBP1, PEG3, PER1, PER3, PFKL, PGGHG, PHLDA2, PHYH, PIEZO1, PIEZO2, PILRB, PLBD1, PLXND1, PNKP, PRUNE2, PSMD2, PTPRN2, RAB17, RABEP2, RALGDS, RANBP2,
RASA4, REPIN1, RETREG2, RNF10, RNF167, RNF19B, RPS4Y1, RRP12, RSRP1, RUBCN, RUFY2, RUFY3, RUNX3, S100A10, SAT1, SEMA3C, SERINC5, SFRP4, SFXN3, SIDT2, SLC26A2, SMARCC2, SMPD1, SMTN, SOAT1,
SPAG1, SPG7, SQSTM1, SRRM2, SRSF11, SSBP2, STX1A, SUN1, SUN2, TARBP1, TARP, TBC1D17, TBCD, TCF15, TFPI, TGFBR3, TGM2, TIE1, TM4SF1, TM7SF2, TM9SF3, TMC5, TMEM255A, TNFRSF21, TNIP1,
TNS2, TOX3, TP53I11, TRPM4, TTC39A, TUBA4A, TUBB2A, USP20, VAMP1, VAT1, WDR37, ZAP70, ZBTB43, ZDHHC11, ZSWIM8, ZZEF1
